Gene list: Ps2App Tissue Rnaseq GSE75357 1
Species: Mus musculus
Database: Enrichr library RNAseq Automatic GEO Signatures Mouse
Study: GSE75357
Set type: genes differentially expressed between conditions of a GEO RNA-seq study

Up-regulated or higher (250):
Fcer1g, H2-D1, Hmox1, Themis2, Ptpn6, Siglecf, Ncf1, Psmb8, Wdfy4, Bmf, Cyba, B2m, Itgb3, Ifi27l2a, C5ar1, Cd180, Arpc1b, Fes, Tlr13, Cd37, H2-K1, Lyn, Ccl3, Plek, Cd300c2,
Grn, Irf7, Nfam1, Rab7b, Ptgs1, C3ar1, Fyb1, Cx3cr1, Vsir, Rtp4, Fdft1, Ctsc, Pik3cg, Cd14, Evi2b, Csf3r, Clec5a, Stat6, Csf2rb2, C1qb, Pon3, Gvin3, Nckap1l, C4b, Lyz2,
Rasal3, F11r, Tcn2, Tlr2, Ifi27, Irf5, Clic1, Ccl4, P2ry13, Arhgap45, Trim30d, Ifit3, Ptprc, Lgals3, Rac2, Ch25h, Tifab, Fermt3, Cd53, Lilrb4a, Casp8, Csf2rb, Hk3, Tent5c, C1qa,
Usp18, Gpr34, Thy1, Elf4, Mafb, Ly9, Plxdc2, Cd9, Abcc3, Hexa, Sh3bp2, Samsn1, Ang, Ifi204, Ifitm3, Slc15a3, Anxa3, Tgfb1, Pros1, Gpr84, Itgam, Arl11, Cst7, Ctsa, Naip2,
Golm1, AI607873, Fcgr1, Rnase4, Tgif1, Arhgap30, Cd22, Pycard, Gna15, Olfml3, Nsdhl, Tgfbr2, Lgals9, Tnfaip8l2, Msn, Ly86, Apobec1, Lag3, Nlrp3, Tlr7, Gpr65, Cebpa, Bcl2a1b, Mpeg1, Lamp2,
Spi1, Pdcd1, Tnfsf8, Phf11d, Tlr6, Slfn8, C1qc, Tyrobp, Lsp1, Slc11a1, Treml2, Cd33, Cd86, Plau, Hpgds, Prnp, Tbxas1, Il4i1, Lat2, Ctsd, Apbb1ip, Ccl6, App, Ifi209, Tnfrsf1a,
Rdh11, Card11, Gusb, Abi3, Fcrl2, Mlxipl, H2-Oa, Slamf9, Itgb2, Il10rb, Slc14a1, Vav1, Cd52, Runx1, Sowahc, Hcls1, Ikzf1, Il10ra, Dock2, Sqle, Frrs1, Laptm5, Traf3ip3, Cyth4, Psd4,
Havcr2, Scamp2, Asb10, Btk, Bst2, H2-Ob, Inpp5d, Phf11b, Oasl2, Fcgr3, Itgax, Cd68, Snx20, Slc37a2, Hpgd, Hexb, Ncf2, Lamr1-ps1, Tlr1, Scpep1, Gns, Ctsh, Ctsl, St14, Csf1r,
Ctsz, Il21r, Cybb, Dock8, Stard4, Npc2, Cd84, Gfap, Lcp1, Man2b1, Slco2b1, Gpr183, Siglech, Man2b2, Arhgap9, Ifi35, Ctss, Klhl6, Lgmn, Trem2, Apobr, Clec7a, Lair1, Fcgr2b, Cd48,
Trim30a, Psen2, Irf8, Selplg, Tnfrsf1b, Csf1, Unc93b1, Myo1f, Cxcl16, Renbp, Syngr2, Gcnt1, Irgm1, Naip5, Itgb5, Plaur, Ccl9, Lgals3bp, Capg, Lhfpl2, Hk2, Tgfbr1, Acat2, P2ry6, Adgre1

Down-regulated or lower (250):
Tmco5a Camk2n2 Ndrg3 Meak7 Gpsm2 Sycp2 Ppm1d Ppara Aldh1a7 Srf Smarcd1 Fermt2 Ctxn1 Me3 Slc30a9 Ccdc85c Sik1 Cbx8 Bcan Acsm5 Pkig Hbegf Grm3 Cdc42ep3 Tmem50b
Pcp4 Stmn4 Camk4 Chrm4 Sec22a Ap1ar Ppp2r5b Gm5912 Ndufb4c Fosb Cry2 Dennd2a Gpr137c Has3 Asrgl1 Ppp2r5c Kirrel2 Timp4 AI464131 Lypd6 Kif5a Septin5 Fbxl16 Fam163b Serpinb1a
Tspan7 Nat8f1 Gm34583 Gp1bb Aldh1a1 Ube3b Chst10 Slc25a23 Hpcal4 Apln Gpm6b Pthlh Fam163a Kcnip3 Cox5b-ps Hras Cyp4f15 Cmc2 Fzd2 Acsbg1 Ttc7b Guca1b Gabrd Ndufb9 Dlg3
Hipk4 Nipsnap2 Fkbpl Ttpal Cdc42se2 Mark1 Ppp1r2-ps4 Ypel1 Ncan Spry2 Pld3 Ldhb Ccdc188 Gca Slc25a25 Cntfr Nat8f3 Papss2 Dnal1 Cacng7 Wnt2 Sh3bp1 Lgr4 Atpaf1 Snn
Adamtsl2 Btbd17 Ccdc28a Coa8 Tbc1d9b Pde8b Actr3b Phactr1 Txn2 Mapkap1 Tprg1l Mycn Frzb Kcnj16 Egfl6 Habp4 Ttpa Tef Gm42420 Rpe65 Vhl Nsg1 Sla2 Arpp19 Ttyh1
Dffa Asic1 Dtd1 Tacc1 Parp6 Gna11 Rab15 Arhgap10 Ngef Emx2 Akt2 Gdnf Tceal6 Cmc1 Mxd3 Cited2 Setd3 Ahcyl1 Rab6b Coq10b Ermap Etv4 Nipsnap1 Ptcd1 Gm11627
Hepacam Lsm14b Myom3 Lancl1 Hapln1 Dio2 Egr4 Kcnh7 Negr1 Rnf114 Gstm5 Gpc5 Tma7 Pnrc1 Mfge8 Nanos1 Sbk1 Mrpl3 Pon2 Diras1 Zfp93 Srr Wipi2 Rnf187 Slc25a48
Rbm24 Pak6 Cdk5r1 Fjx1 Sst Hs3st3a1 Or10ad1 Zfp35 Abi3bp 2610318N02Rik BC064078 Ndrg4 Dennd5a Nkd1 Arl4d Klhl23 Edc3 Gphn Med27 Sh3gl3 Gda Tpm1 Hdhd2 Mxd1 Tafa1
Upp2 Prkar2b Ptn Rnd2 C1qtnf4 Rhobtb2 Prkcz Arf3 Elovl2 Mn1 Pygm Cldn12 Dusp8 Thap12 Ndufs6 Spop Gm19345 Gem Cbr3 Pnpo Gnl1 Cyp46a1 Phactr3 Mrps17 Dnajc8
Slc25a34 Luzp2 Chrdl1 Prmt8 Zfp365 Gask1b Nutf2 Naa60 Ttll1 Sec14l1 Nrarp Stard10 Dnajc27 Wsb2 Trmt9b Atp6ap1l S1pr1 Cfap20dc Irgq Sox8 Ca2 Ccne1 Arpp21 Phlda1 Lamc2
